Organism: Homo sapiens
Source: CM4AI KOLF21J CRISPRi Gene Perturbation Atlas, Harmonizome

Up-regulated genes (232):
AADACL3, ABCA13, ABCC3, ABCG5, ACE2, ACSS1, ACTA1, ADAM21, ADAMTSL5, ADGRE3, ADGRG1, ADORA2A, AFG2A, ALOX12B, ALOX15B, AMPD1, ANGPTL7, ANKRD7, APOBEC3G, APOL1, ARHGEF15, ARID5A, ATG4A, ATP2A1, BAP1,
BLVRB, BTN1A1, C11orf87, C17orf113, C1R, C7orf57, C9orf50, CABP4, CBLL1, CBLN3, CCR10, CD164L2, CDH12, CDK14, CDKL4, CELSR2, CFAP73, CFAP74, CFAP99, CFHR4, CHRM1, CHRM4, CIST1, CLDN9, CLEC2A,
CLPSL1, CMTM7, CPLANE1, CRYGA, CRYGB, CXCL17, CYP4B1, CYS1, DACT3, DIO1, DLEC1, DOCK6, DRC7, DUSP15, DVL3, EBF3, EFHB, EGFL8, ELAVL4, ELMO3, ENPP6, ENTPD8, EPO, F13B, FAH,
FAM161B, FAM186A, FGF16, FGF7, FKBP1C, FKBP7, FXYD3, GALNT12, GCOM1, GGNBP2, GLOD5, GPR150, GPR37L1, GPR75, GRHL3, GYPE, H2AZ1, H3C13, HAMP, HAPLN3, HCRTR1, HHIPL2, HLA-G, HPSE, HRH1,
HSPB2, IFIT2, IGFLR1, IL1R1, IL31RA, INCA1, INHBA, IRX3, JTB, KCNE3, KCNT1, KIF3B, KIFC2, KLF5, KYNU, LAPTM5, LCMT1, LHFPL7, LINC02798, LOC124903233, LOX, LOXHD1, LYG1, LYL1, LZTS2,
MC5R, MCM6, MDM2, MESP2, MFSD6L, MMD2, MPIG6B, MRC1, MS4A12, N4BP3, NAGS, NCR3LG1, NFIX, NIBAN3, NLRP3, NOG, NPM1, NPNT, NR1I3, NT5C1B, NT5DC4, NT5E, NUDT18, NUP43, OLAH,
OOSP3, OR2AT4, OR6C4, OST4, PCDHB4, PCDHGA9, PCOLCE2, PDCD6, PDE6G, PHYHIPL, PIK3R6, PLA2G4A, POU2AF1, POU3F2, PPEF1, PRB2, PRCD, PRR15L, PTGDR, PTGS1, PVALB, RAET1G, RELN, RFPL2, RGPD4,
RGSL1, RHOG, RMI1, RNF17, RNF207, RPL23A, SAMD15, SCARF1, SCN3B, SERF1A, SERPINA10, SEZ6L, SFTA2, SHD, SIM1, SLC15A5, SLC38A2, SLC39A6, SLC4A9, SMPD3, SPC24, SPINT4, STAC2, STK31, SUN3,
SUSD2, SV2C, SVOP, SYTL4, TACR2, TDRD10, TFEC, TGFBR3L, THEM6, TLL1, TMEM151A, TMEM179, TMEM196, TMEM215, TMEM31, TMEM98, TMIGD2, TNFRSF19, TNS4, TSPAN16, TTC21B, TULP2, UBE2I, ULK4, UNC5A,
VCX3B, VPS26C, WNT16, ZDBF2, ZNF154, ZNF492, ZNF81

Silenced gene: WDR20
